Organism: Mus musculus (genes given as human orthologs)
Source: Harmonizome dataset RummaGEO Drug Perturbation Signatures
Set type: drug perturbation
Association: gene-drug perturbation associations by differential expression of gene following drug perturbation
Measurement: gene expression by RNA-seq

Increased expression (121):
AADAT, AASS, ADH5, ADHFE1, AGT, AGXT2, ALB, ALDH6A1, ALPL, AMBP, APOB, APOH, ASL, AZGP1, BAAT, BCAS3, BCO1, BLTP3B, BMP1, BTD, C19orf12, C8B, CCDC47, CD302, CFB,
CFI, CLPX, CLU, COL18A1, CREBL2, CRIP2, CRY2, CSRP3, DAP, DENND5A, DNAJC12, DNAJC25, DNASE2B, DPY19L1, ECHDC2, EPAS1, F10, F12, F7, F9, FAH, FBP1, FGL1, FITM2, FMO3,
FPGS, FPR1, FTCD, GC, GJB2, GRHPR, GRN, HAPLN4, HRG, HSPB8, IFNAR2, IGF1, IGFBP4, ITIH4, KHK, KMO, KNG1, LEAP2, MAD2L2, MASP1, MASP2, MYO1B, NUDT12, ONECUT1, OPLAH,
OSBPL1A, P4HB, PCK1, PFKFB1, PGLYRP2, PGM1, PLA2G12B, PLCB1, PLG, PROK1, PROX1, PSMA1, RBP4, RGL3, RNASE4, RORA, RPL3, SDS, SEBOX, SEPHS2, SERPINA10, SERPINA12, SERPINA7, SERPINF2, SERPING1,
SHLD2, SHMT2, SLC20A2, SLC38A4, SMLR1, SMOC1, SPRYD4, STK4, TFR2, TKFC, TLCD4, TRH, TSPAN4, TTPA, UBE2E2, VTN, WBP1L, WIPI2, ZFAND4, ZHX3, ZNF281

Decreased expression (168):
ABO, ADAMTS20, ADD1, AGPAT1, AGR2, ANKRD13A, ANXA3, ARHGAP39, ARHGEF38, ARMC10, ARMC3, ATOH1, ATP12A, ATP2A3, BAIAP2L2, BCAS1, BEST2, BNIPL, C9orf50, CALB2, CAPN13, CBLN2, CCDC34, CCSER1, CDX1,
CKMT1B, CLCA1, CLGN, CLMP, CMAS, COL6A1, COLQ, CORO1A, CPNE4, CRTAC1, CTDSP2, CTDSPL, EDN2, ENO3, ENTREP2, EPS8L3, EXOSC6, FAM3D, FAR1, FBLIM1, FCGBP, FGF7, FGFBP1, FNDC9, FOXF2,
FOXL1, GALNT3, GCG, GFUS, GGH, GNAT3, GNG8, GOLM1, GOLPH3L, GPA33, GPR20, GPR85, GPX2, H3C1, HCAR1, HEPACAM2, HOXA10, HOXA13, HOXA6, HOXB13, HPCA, HSD11B2, HSH2D, IKZF2, INSL5,
JAKMIP1, KCNF1, KCTD10, KIF23, KLF5, KRT16, KRT36, KRT7, KRT78, LDB3, LPO, LRRC19, LRRC26, MANSC1, MAOA, MAPRE2, MARVELD3, MGAT4A, MMP17, MMP2, MYH11, MYO3A, NANS, NCCRP1, NEFL,
NEUROD1, NFATC4, NOXO1, OXCT1, P2RX2, PDE3A, PDZD7, PLA2G10, PLA2G4F, PLLP, PPP1R12A, PPY, PYY, RBP7, REP15, RGMB, RHBDL2, RYR3, S100A14, S100A16, SACK1E, SCN11A, SCNN1B, SCNN1G, SERPINB5,
SKA1, SLC35A2, SLC52A3, SLC5A7, SLC66A3, SOSTDC1, SOX21, SPACA4, SPDL1, SPINK4, SPINT3, SSTR1, SV2B, SYNDIG1, TAGLN2, TEN1, TENM2, TGFB1I1, TGM3, THBS4, TLDC2, TMC4, TMPRSS2, TMPRSS4, TNFRSF11A,
TNFRSF25, TNFRSF8, TPD52, TRAF7, TRIM31, TRIM36, TRPM6, TRPV6, TSPAN1, TSPAN8, TTLL6, UCP2, USP43, VIPR2, VSIG1, VSIG10, WLS, WNK4

Gene list: GSE181959_1_v_0_dextran_mouse
colon strain c57bl/6 control age post natal day 42 vs liver strain c57bl/6 dss age post natal day 42 (RummaGEO, )
Study: GSE181959
Link: https://rummageo.com/term-search?q=GSE181959
